Organism: Homo sapiens
Source: Enrichr library LINCS L1000 Chem Pert
Set type: genes differentially expressed after treatment with a drug or compound
Resource: https://clue.io/

Up-regulated or higher (31):
- ADA (adenosine deaminase)
- APOD (apolipoprotein D)
- CCNG1 (cyclin G1)
- CCNG2 (cyclin G2)
- CDKN1B (cyclin dependent kinase inhibitor 1B)
- CFD (complement factor D)
- CRABP1 (cellular retinoic acid binding protein 1)
- CSTA (cystatin A)
- CXCL12 (C-X-C motif chemokine ligand 12)
- DDIT4 (DNA damage inducible transcript 4)
- DPT (dermatopontin)
- DSP (desmoplakin)
- E2F2 (E2F transcription factor 2)
- FAM171A1 (family with sequence similarity 171 member A1)
- GAS1 (growth arrest specific 1)
- GPM6B (glycoprotein M6B)
- HERPUD1 (homocysteine inducible ER protein with ubiquitin like domain 1)
- HLA-DRB1 (major histocompatibility complex, class II, DR beta 1)
- IFIT1 (interferon induced protein with tetratricopeptide repeats 1)
- ISG20 (interferon stimulated exonuclease gene 20)
- ME2 (malic enzyme 2)
- NFIL3 (nuclear factor, interleukin 3 regulated)
- NR4A2 (nuclear receptor subfamily 4 group A member 2)
- PTTG1 (PTTG1 regulator of sister chromatid separation, securin)
- RELN (reelin)
- RPS11 (ribosomal protein S11)
- SCGB1D2 (secretoglobin family 1D member 2)
- SFRP1 (secreted frizzled related protein 1)
- SRPX (sushi repeat containing protein X-linked)
- TSC22D3 (TSC22 domain family member 3)
- VCAN (versican)

Down-regulated or lower (58):
- ABCG2 (ATP binding cassette subfamily G member 2 (JR blood group))
- ADGRF5 (adhesion G protein-coupled receptor F5)
- ADM (adrenomedullin)
- ADRB2 (adrenoceptor beta 2)
- ALOX5AP (arachidonate 5-lipoxygenase activating protein)
- ARHGDIB (Rho GDP dissociation inhibitor beta)
- ARL4C (ARF like GTPase 4C)
- ARPP19 (cAMP regulated phosphoprotein 19)
- ATP1B1 (ATPase Na+/K+ transporting subunit beta 1)
- CA12 (carbonic anhydrase 12)
- CAMK2N1 (calcium/calmodulin dependent protein kinase II inhibitor 1)
- CCL2 (C-C motif chemokine ligand 2)
- CCL4 (C-C motif chemokine ligand 4)
- CCND1 (cyclin D1)
- CDH3 (cadherin 3)
- CP (ceruloplasmin)
- CYP4B1 (cytochrome P450 family 4 subfamily B member 1)
- DUSP6 (dual specificity phosphatase 6)
- EDN1 (endothelin 1)
- EFNB2 (ephrin B2)
- EGR2 (early growth response 2)
- EPHA2 (EPH receptor A2)
- EREG (epiregulin)
- F3 (coagulation factor III, tissue factor)
- FGG (fibrinogen gamma chain)
- FOSB (FosB proto-oncogene, AP-1 transcription factor subunit)
- FOSL1 (FOS like 1, AP-1 transcription factor subunit)
- GADD45A (growth arrest and DNA damage inducible alpha)
- GBP1 (guanylate binding protein 1)
- HLA-DQA1 (major histocompatibility complex, class II, DQ alpha 1)
- HSPB8 (heat shock protein family B (small) member 8)
- JUN (Jun proto-oncogene, AP-1 transcription factor subunit)
- KRT18 (keratin 18)
- LAPTM4B (lysosomal protein transmembrane 4 beta)
- LAPTM5 (lysosomal protein transmembrane 5)
- LIMCH1 (LIM and calponin homology domains 1)
- MAFF (MAF bZIP transcription factor F)
- MET (MET proto-oncogene, receptor tyrosine kinase)
- MICAL2 (microtubule associated monooxygenase, calponin and LIM domain containing 2)
- NFKBIA (NFKB inhibitor alpha)
- OBSL1 (obscurin like cytoskeletal adaptor 1)
- PHLDA1 (pleckstrin homology like domain family A member 1)
- PLPPR4 (phospholipid phosphatase related 4)
- PON2 (paraoxonase 2)
- PRKCH (protein kinase C eta)
- PTPRC (protein tyrosine phosphatase receptor type C)
- RFTN1 (raftlin, lipid raft linker 1)
- RGCC (regulator of cell cycle)
- SAMSN1 (SAM domain, SH3 domain and nuclear localization signals 1)
- SDC4 (syndecan 4)
- SERPINE1 (serpin family E member 1)
- SLC39A8 (solute carrier family 39 member 8)
- SPP1 (secreted phosphoprotein 1)
- TACSTD2 (tumor associated calcium signal transducer 2)
- TFRC (transferrin receptor)
- THBD (thrombomodulin)
- TNFRSF11B (TNF receptor superfamily member 11b)
- TNS3 (tensin 3)

Gene set: LJP005 HS578T 3H-PF-477736-3.33
